Organism: Homo sapiens
Source: Harmonizome dataset LINCS L1000 CMAP Signatures of Differentially Expressed Genes for Small Molecules
Set type: small molecule perturbation
Association: gene-small molecule associations by differential expression of gene following small molecule perturbation
Measurement: gene expression by L1000 assay

Increased expression (98):
1060P11.3 ADAMDEC1 ANXA1 ARG2 ARNT2 ASPN ATF3 BLNK CD40 CDH1 CDH17 CEP70 CFB CHAC1 CHEK2 CHI3L1 CHMP4A COL8A2 CPE CRABP2 CSGALNACT1 CTSK CXADR CXCL5 CYP1B1
DDIT4 DHRS3 DNAJC12 EDEM1 EDN1 FABP4 FHL1 FKBP1B FN1 FXYD5 GDF15 GLRX HBB HEPH HILPDA HLA-DQA1 IER3 IGFBP5 KCNJ2 LAPTM5 LEF1 LGALS4 LXN LYZ MDK
MLLT11 MMD MMP12 MMP9 MT1M MTMR11 NBEA NELL2 NID2 NTS PCLO PDE4B PIR PLIN2 PLPPR4 PRAME R3HDM2 RBM3 RNF128 ROBO1 RTN1 S100P SAT1 SEPTIN6 SERPINA3
SHTN1 SLC12A2 SLC25A14 SOD2 SPP1 SRGN SST STEAP1 SYT1 TM4SF1 TM4SF4 TMSB15A TNFAIP3 TNFAIP6 TNFRSF21 TPD52 TPD52L1 TRIM2 TSPAN7 VAMP1 VAMP8 VAV3 WIF1

Decreased expression (30):
CDA, CHERP, RESF1, CNPY3, HOMER3, AQP3, RBPMS, TUBB4B, RHOBTB3, PPP2CB, CXCL13, EIF3B, CCND1, MAFB, IGL, DKK1, PODXL, PPIF, S100A2, HS3ST1, SELENOP, TPM4, RRS1, GTF2E2, RRP12,
RRP8, GRWD1, IGHM, CXCL12, CLU

Gene list: BRD-K20000640_-666_MCF7_6.0_h_10.0_um
